# Genes Up-Regulated In iSPNs Of zQ175DN Vs WT PMID32681824

Organism: Mus musculus
Source: Enrichr library HDSigDB Mouse 2021
Set type: gene signatures collected for Huntington's disease research
Resource: https://www.hdinhd.org/

Genes (132):
Enah Esrrg Grik3 Syndig1 Zfhx3 Mgat4c Csmd2 Grip1 Nell2 Olfm3 Svop Mgll Pou6f2 Lsamp Sema6d Brinp3 Wdfy3 Maml3 Ppp2r3a Atxn10 Tmem117 Gabrb2 Klf12 Galnt16 Nhs
Ppfia2 Nrxn1 Npas3 Nrg3 Garnl3 Ube3a Rbfox3 Ablim1 Ralyl Fstl5 Dgkg Lhfpl3 Sgcd Celf4 Cacna1d Dok6 Arid5b Kcnh1 Robo1 Atxn7l1 Exoc6b Cacna1a Lpp Setbp1 Plxna4
Rimbp2 Htr2c Hcn1 Zdhhc20 Cdh10 Gmds Tnrc6b Mlip Rtn3 Frmd5 Ptchd4 Bicd1 Bcl11a Pak5 Pcdh10 Nav2 Vav3 Cdh18 Ildr2 Tcf4 Pcdh9 Gpc6 Syn3 Fstl4 mt-Co1
Prickle2 Onecut2 Dscaml1 Gria1 mt-Atp6 Tnr Baz2b Ano4 Stxbp6 Nr3c2 Upp2 Pde4d Edil3 Polr2a Cacna1c Syp Dnajc6 Kcnip4 Cdh12 Sfmbt2 Hivep3 Ank2 Dync1i1 Dpp10 Arsb
Magi2 Agbl4 Snrpn Dmd Tenm1 Pcdh11x Camta1 Sptan1 mt-Co3 Rptor Cdk14 Dlc1 Gpr149 Tenm3 Ust Nxpe4 Lingo2 Scaper Atp1a3 Asic2 Usp29 Nova2 Rsrp1 Frmd4a Srgap3
Runx2 Meis1 Cbx4 Lrrtm4 Grm8 Foxn3 Tmem178b

Study: PMID:32681824
